Organism: Homo sapiens
Source: Harmonizome dataset LINCS L1000 CMAP Signatures of Differentially Expressed Genes for Small Molecules
Set type: small molecule perturbation
Association: gene-small molecule associations by differential expression of gene following small molecule perturbation
Measurement: gene expression by L1000 assay

Increased expression (12):
TM4SF1 SCGB1A1 NDRG1 MSN CLU CDKN1C TXNIP S100P NELL2 DNAJC12 GLRX MLLT11

Decreased expression (7):
CADPS2, CREB1, CXCL9, G3BP1, RND3, SS18, ZNF91

Gene set: BRD-K51998148_-666_MCF7_6.0_h_10.0_um
